Gene list: CPC005 HT29 6H-digitoxigenin-10.0
Species: Homo sapiens
Database: Enrichr library LINCS L1000 Chem Pert
Set type: genes differentially expressed after treatment with a drug or compound
Resource: https://clue.io/

Up-regulated or higher (111):
- ABI2 (abl interactor 2)
- ACAA2 (acetyl-CoA acyltransferase 2)
- ADCYAP1 (adenylate cyclase activating polypeptide 1)
- AK2 (adenylate kinase 2)
- AMDHD2 (amidohydrolase domain containing 2)
- APEH (acylaminoacyl-peptide hydrolase)
- APMAP (adipocyte plasma membrane associated protein)
- APOE (apolipoprotein E)
- APOO (apolipoprotein O)
- ARHGAP28 (Rho GTPase activating protein 28)
- ARHGEF15 (Rho guanine nucleotide exchange factor 15)
- ARHGEF3 (Rho guanine nucleotide exchange factor 3)
- ASIC2 (acid sensing ion channel subunit 2)
- ATP2B1 (ATPase plasma membrane Ca2+ transporting 1)
- ATP6V0A1 (ATPase H+ transporting V0 subunit a1)
- AURKA (aurora kinase A)
- BCL7A (BAF chromatin remodeling complex subunit BCL7A)
- BIN1 (bridging integrator 1)
- BMP7 (bone morphogenetic protein 7)
- BTN2A2 (butyrophilin subfamily 2 member A2)
- C1QA (complement C1q A chain)
- C1QB (complement C1q B chain)
- CA4 (carbonic anhydrase 4)
- CACNG4 (calcium voltage-gated channel auxiliary subunit gamma 4)
- CACNG5 (calcium voltage-gated channel auxiliary subunit gamma 5)
- CAPG (capping actin protein, gelsolin like)
- CARMIL1 (capping protein regulator and myosin 1 linker 1)
- CCND2 (cyclin D2)
- CD44 (CD44 molecule (IN blood group))
- CDC14B (cell division cycle 14B)
- CEP68 (centrosomal protein 68)
- CEP76 (centrosomal protein 76)
- CFH (complement factor H)
- CHD8 (chromodomain helicase DNA binding protein 8)
- CLU (clusterin)
- CPD (carboxypeptidase D)
- CYTH1 (cytohesin 1)
- DBI (diazepam binding inhibitor, acyl-CoA binding protein)
- DDR2 (discoidin domain receptor tyrosine kinase 2)
- DDX28 (DEAD-box helicase 28)
- DDX4 (DEAD-box helicase 4)
- DKFZP434A062 (uncharacterized LOC26102)
- DKK3 (dickkopf Wnt signaling pathway inhibitor 3)
- DNAH6 (dynein axonemal heavy chain 6)
- DPM2 (dolichyl-phosphate mannosyltransferase subunit 2, regulatory)
- DSG2 (desmoglein 2)
- DTNA (dystrobrevin alpha)
- ENDOU (endonuclease, poly(U) specific)
- ENPP1 (ectonucleotide pyrophosphatase/phosphodiesterase 1)
- ENSA (endosulfine alpha)
- EPS8L1 (EPS8 signaling adaptor L1)
- FAM149B1 (family with sequence similarity 149 member B1)
- FAM153A (family with sequence similarity 153 member A)
- FBXO7 (F-box protein 7)
- FBXO9 (F-box protein 9)
- FBXW10B (F-box and WD repeat domain containing 10B)
- FRY (FRY microtubule binding protein)
- GPR107 (G protein-coupled receptor 107)
- GPR137 (G protein-coupled receptor 137)
- GRM2 (glutamate metabotropic receptor 2)
- GTSE1 (G2 and S-phase expressed 1)
- HAVCR1 (hepatitis A virus cellular receptor 1)
- HDAC6 (histone deacetylase 6)
- HLA-DRA (major histocompatibility complex, class II, DR alpha)
- HLF (HLF transcription factor, PAR bZIP family member)
- HOMER2 (homer scaffold protein 2)
- HTR5A (5-hydroxytryptamine receptor 5A)
- IL1R1 (interleukin 1 receptor type 1)
- IPO7 (importin 7)
- ITCH (itchy E3 ubiquitin protein ligase)
- ITGB1 (integrin subunit beta 1)
- JPT2 (Jupiter microtubule associated homolog 2)
- KCND3 (potassium voltage-gated channel subfamily D member 3)
- KERA (keratocan)
- KIF2C (kinesin family member 2C)
- KIF5C (kinesin family member 5C)
- KNG1 (kininogen 1)
- KPNA6 (karyopherin subunit alpha 6)
- KPNB1 (karyopherin subunit beta 1)
- LAP3 (leucine aminopeptidase 3)
- LEPR (leptin receptor)
- MARF1 (meiosis regulator and mRNA stability factor 1)
- MEIS3P1 (Meis homeobox 3 pseudogene 1)
- MIA2 (MIA SH3 domain ER export factor 2)
- NALF1 (NALCN channel auxiliary factor 1)
- NOS3 (nitric oxide synthase 3)
- NPM1 (nucleophosmin 1)
- NPR2 (natriuretic peptide receptor 2)
- NUSAP1 (nucleolar and spindle associated protein 1)
- OGFRL1 (opioid growth factor receptor like 1)
- OR7A5 (olfactory receptor family 7 subfamily A member 5)
- OR7C1 (olfactory receptor family 7 subfamily C member 1)
- PAIP1 (poly(A) binding protein interacting protein 1)
- PGGT1B (protein geranylgeranyltransferase type I subunit beta)
- PGRMC1 (progesterone receptor membrane component 1)
- POLE2 (DNA polymerase epsilon 2, accessory subunit)
- PPIL2 (peptidylprolyl isomerase like 2)
- RAD50 (RAD50 double strand break repair protein)
- REEP5 (receptor accessory protein 5)
- REG1CP (regenerating family member 1 gamma, pseudogene)
- SH3BP5 (SH3 domain binding protein 5)
- SPAG7 (sperm associated antigen 7)
- STUM (stum, mechanosensory transduction mediator homolog)
- TAF1A (TATA-box binding protein associated factor, RNA polymerase I subunit A)
- TBC1D1 (TBC1 domain family member 1)
- TMEM106C (transmembrane protein 106C)
- TMEM230 (transmembrane protein 230)
- TNFRSF9 (TNF receptor superfamily member 9)
- UTP14A (UTP14A small subunit processome component)
- VAV3 (vav guanine nucleotide exchange factor 3)
- ZNF365 (zinc finger protein 365)

Down-regulated or lower (62):
ACAN, ADGRB3, AKT3, AMBN, ARID4B, ATXN7L1, AURKA, B4GALT7, BLMH, BMP1, BRD4, C3, CALM1, CASP10, CCNL2, CD44, CD55, CD7, CEP135, CHD3, CLPP, COPB2, CREBBP, DCAF7, DDB2,
DDX47, DLEC1, DLK2, DSP, EGFR, EHD1, EIF1AX, ELK4, ENOX2, FOXO4, GABRP, GFPT1, GNB1, GRK1, GUF1, H2BC8, HBS1L, HESX1, ICAM3, JMJD7, NHLRC2, NR2E1, NTRK2, NUDT21, NUP133,
OXCT1, PCM1, PIK3R4, RASA1, RASGRF1, RFC2, SCRN1, TFDP1, TRIB1, ZNF500, ZSCAN2, ZWILCH
